Organism: Homo sapiens
Source: Harmonizome dataset CMAP Signatures of Differentially Expressed Genes for Small Molecules
Set type: small molecule perturbation
Association: gene-small molecule associations by differential expression of gene following small molecule perturbation
Measurement: gene expression by microarray

Increased expression (100):
ABR, ACACA, ADAM10, APBB2, ARHGEF16, ARHGEF9, C3, CASP8, CCDC121, CCPG1, CDC25A, CDC42, CDH7, CDK10, CDKN1C, CHRNB2, CIDEC, CROCC, CRYBG2, DDN, DNAH3, DNAJB12, DNAJC17, EFNA3, EFNB1,
FABP4, FAM89B, FLJ42627, GATC, GFOD2, GPER1, H3C8, HAUS5, HNMT, IFI6, IFIT2, IL17RC, KDM6B, KIF16B, KLF6, LOC100294391, LPIN1, LSM14B, LTBP4, LYL1, LYPD3, MAPT, MINK1, MMP14, MST1,
MTG1, MTUS1, MUC3B, MYO1B, N4BP2L2-IT2, NOL10, NSUN6, NUP160, NUP50, NUP54, NXT2, OSR2, PARVA, PDGFA, PLCH1, PLIN2, POU5F1B, PPARD, PPFIA1, PRIM2, PSD4, PTPN18, QTMAN, RAB33B, RAPGEF5,
RNF125, RNMT, ROCK2, RPS28, SEMA4C, SH3TC1, SLC35C1, SMIM8, SNX15, STK17A, TAPBP, TMEM209, TMEM53, TMEM8B, TNS1, URI1, UTY, VGF, WDR48, ZBED4, ZMIZ2, ZNF10, ZNF268, ZNF710, ZNF76

Decreased expression (99):
AHDC1 ALS2CL AMPH ANXA10 APBB3 ARL14 ARMCX4 ATAD5 C1orf105 C1S C8A CADPS2 CCDC57 CD1C CD68 CD70 CNR2 CYB5R2 CYP1A1 CYP2R1 DENND2D DRC8 EGR2 EIF5A2 EXOSC1
F3 FGF6 FLT4 FRMPD1 GBP2 GNA15 GPRASP3 GPT GPX2 GRM4 H2AC13 HDAC11 HDAC9 HOXA3 HOXB2 IBSP IL15RA IL17RA JCAD KCNS1 KLHL36 LHPP LOC257152 LPAR4 MAGEF1
MAGIX MELTF METTL16 MILR1 MIR622 MNX1 MRPL44 MTCP1 NAG18 NR3C2 NTSR1 OR10H1 OSMR OTULINL PADI1 PALM PCBP4 PGCKA1 PMCHL1 PRB3 PRKRIP1 PRR14L PTGS2 RAB25 RAB36
RALGPS2 REC8 RNF19A SCGB2A2 SCIN SLC17A4 SLC17A7 SLC44A1 SNRPN SPINK2 SPTBN2 SULT2B1 TAB1 TAOK1 TENM4 TGM1 TLR4 TUBA4B URGCP WFDC2 ZFHX2 ZFHX3 ZNF711 ZNF816

Set: PF-00875133-00-5928
